Coronary Artery Nitrated Fatty GSE100676 1
Homo sapiens, Enrichr library RNAseq Automatic GEO Signatures Human

Study: GSE100676
Set type: genes differentially expressed between conditions of a GEO RNA-seq study

Up-regulated or higher (250):
GPATCH2L, HECTD1, ANKFY1, MGA, CAT, UTRN, MDN1, RP11-424C20.2, RP1-317E23.6, GCN1, ZFHX3, ACAA2, MT-ND5, BIRC6, TAOK1, GOLGB1, PHF14, ANGPTL4, AFF1, RNF169, NBPF26, KCNV1, MYO5B, FAT4, TNKS,
FER, ZNF106, TNRC6B, RAD54B, MYO5A, COL12A1, NSD1, MYCBP2, MYO10, VPS13B, DLC1, NBPF10, SON, HAS2, KBTBD11-OT1, SETD2, MRTFB, PTGER2, LRP1B, LRP1, MYO9A, VCAN, POU2F1, AL513122.2, LUZP1,
NOTCH1, ZNF280B, EP400, PURB, TASOR2, NBEA, HACD2, NR4A2, TRIO, USP31, AAK1, USP34, SVEP1, MTR, GAR1, EPHA5, ECH1, EPG5, GUCY1A2, NF1, PLXNA4, RAPGEF6, ARHGEF12, NOTCH2, XPO4,
PTAR1, FAR2, UBR5, RTL6, CENPS, RELN, MAP1B, PHC3, FBN1, LIG4, HUWE1, RP11-529K1.3, SH3YL1, GS1-184P14.2, ZNF621, GS1-259H13.13, ZNF177, AC114755.7, VKORC1L1, CEP76, UPK3BL1, ZNF443, PRRC2C, ARFGEF1, PDCD11,
AKAP13, SZT2, ATP13A3, ATP8B1, USP9X, TNC, NBPF14, FAT1, NAV2, UBR4, CLTC, MACROD2, XRN1, PRG4, KRT7, TNXA, PCDHGA5, CEP15, NPHP3, LAMA2, PTPRG, CAD, DIAPH2, WNK1, WDFY3,
EXOSC7, BMP2, RP5-850E9.3, VPS13D, RPF2, SMG1P4, SHPRH, HERC2, ZBTB20, SLC26A2, SIK3, ADAMTS5, ATM, NFAT5, PRR14L, HSPG2, LPP, KMT2C, MTCL2, GSE1, USP24, PDK4, NBPF25P, BFSP1, ASH1L,
FAM217B, AHNAK2, VPS13C, ZC3H6, MACF1, HERC1, CUX1, IGF2R, DST, RUMY3, TACC1, SACS, RAPH1, PTPN14, FLNB, DICER1, BLTP1, ATAD5, CPT1A, CTD-3074O7.11, MT-CO1, KLF10, PRKDC, SPDYE10, CLCN5,
NBPF20, ABHD2, ABI3BP, PHACTR2, UTP20, PFN1P2, NLGN4Y, TMTC3, PDZD8, BRF2, PLIN2, LAMA1, PALM2AKAP2, PCDHA4, DHX57, FOXN2, SYNE1, SFMBT2, SIX1, DYNC1H1, XYLT1, AC023283.1, RPL23AP82, TMEM47, PRICKLE2,
SLC4A4, AHNAK, HNRNPA1P10, KMT2A, SMG1, SPTBN1, ATP2B4, SLC38A1, SETX, HELZ, ANKLE1, CNTNAP3, PUS7L, RNF213, AGO2, PAPPA, NFE2L3, ATG2B, KMT2D, NTSR1, CCDC3, HMCN1, RHEBP1, MTMR10, NAV1,
LNPEP, EGFR, FN1, SMC1A, PRPF8, TRRAP, RAB3B, PSMC1P1, AGPAT5, LDAF1, POLR1A, TTPAL, THBS1, CRYBG3, ZFHX4, TNFSF12-TNFSF13, BMPR2, POM121C, RP11-235E17.2, EP300, HECTD4, ALMS1, AC145212.1, INHBA, SRRM2

Down-regulated or lower (250):
YIPF3, IQCE, GIGYF1, CTD-2116N17.1, LPIN1, CEBPD, P3H1, FADS1, SLC25A23, SLC2A1, SQLE, FADS2, H4C14, PLA2G4B, DUS1L, NARF, ZNF773, AKR1C3, HSPB2-C11orf52, BIN1, PIK3IP1, LIPG, NSDHL, TRIM6-TRIM34, PTENP1,
MAP2K7, GCDH, KIAA1614, PGD, CLCF1, ABCG1, ATP8A1, TRAPPC5, EPSTI1, DNALI1, SLC35H1, RNF112, CTC-554D6.1, PRR14, NDUFA5, RP11-512M8.5, TUBGCP6, HMGCS1, IGFL2, NFATC4, PCYT2, RP9P, BRD1, NAB1, CORO6,
SLC26A6, ACSL3, TRMT10B, TRIM47, SF3A2, MZF1, KLHL17, AKT2, JUND, LARP6, INSIG1, ARMCX7P, MEMO1P1, GPN2, CDK10, RGPD5, XXBAC-BPG246D15.9, ZNF721, CLBA1, CHKB, FAM156A, NADSYN1, FABP3, ACSS2, PQBP1,
PPL, SHC4, MID1IP1, CEP72, RELB, HMGCR, ADRA2C, GTF2H2B, CLK3, MVD, NRBP2, SPEG, NDUFS3, EML1, BBS1, TMED7-TICAM2, NR1H3, AL049829.1, ENGASE, ARHGEF5, LYPD5, TTLL3, MYLIP, SMAD6, MT-ND3,
MTFR1L, DDIT4, SFR1, NXPH4, STARD4, IFFO1, ABHD14A-ACY1, GSTM3, ACLY, GFPT2, ADAM33, ME1, TM7SF2, TUBA8, PROX1, FTH1P15, TMEM42, DHCR7, SCD, TKT, TNFAIP8, CSNK2A3, GPSM1, DHCR24, PPARGC1A,
TSC22D3, AC069368.3, AGPAT4, UBE2F-SCLY, LYSMD1, IDH1, FDPS, ABCA1, DNAJC12, DNAJC25-GNG10, PDXDC2P, FAM3C2P, HSD17B7, ZNF628, PILRB, CCDC71, PHC1, BHLHE40, COX20P1, LPCAT3, CCDC59, TRIP10, ACIN1, SLC25A29, ARFRP1,
MAN1C1, ARSL, IER5L, NHLRC1, NPHP3-ACAD11, OBSL1, TMEM170B, MAP4K1, ARRDC2, RP11-577H5.5, TAFAZZIN, LCMT1, PCED1A, MSMO1, KIFC2, TAF10, PCDHA6, TP53INP2, TAF1C, PPEF2, PLEKHA3, NEIL1, MT-CO2, CTF1, AGAP12P,
RUMY4, EIF2S2P4, SNX33, PHGDH, BORCS8, LCNL1, EBP, NPIPB5, VWCE, ZNG1F, RPL23AP21, TMEM134, DMPK, STON1-GTF2A1L, RP11-1012A1.4, EIF4A1P10, AKR1C2, PIR, CDCA3, CYP51A1, C2, YPEL3, PDHX, DBI, RND1,
SPHK2, ATF4, PFKFB4, LMCD1, NDUFV1, TUBGCP2, TMEM97, COX6A1, PRR19, RESF1, EIF4BP6, RP11-104G3.2, CDKN2B, RNF19B, ING1, MAPK8IP3, ACAT2, MNT, PCSK9, MIB2, FDFT1, FASN, SREBF1, MSTO2P, PIDD1,
VEGFA, SLC2A12, NXF1, CDH5, KRABD3, TNFRSF25, LURAP1, MVK, TRPV1, LDLR, PC, ELOVL5, SNRNP70, CCNL2, C11orf96, IDI1, RGS11, MED31, CTD-3214H19.4, AKAP8L, LSS, TRIML2, SC5D, EVC2, SAT1
